BE-04-AN21_0.01uM
Homo sapiens, Harmonizome dataset NIBR DRUG-seq U2OS MoA Box Gene Expression Profiles

Dose=0.01uM, Mdm2 p53-binding protein inhibitor targeting MDM2 (Novartis)

Set type: drug perturbation
Association: gene-drug perturbation associations by differential expression of gene following drug perturbation
Measurement: gene expression by RNA-seq

Increased expression (8):
CSNK2B, ROMO1, DNAJC8, GAPDH, RPL35, DNAH17, UROC1, VTA1
